Organism: Homo sapiens
Source: Enrichr library LINCS L1000 Chem Pert
Set type: genes differentially expressed after treatment with a drug or compound
Resource: https://clue.io/

Up-regulated or higher (56):
- SGK1 (serum/glucocorticoid regulated kinase 1)
- FRMD4B (FERM domain containing 4B)
- KRT8 (keratin 8)
- C1QB (complement C1q B chain)
- CXADR (CXADR cell adhesion molecule)
- DHRS2 (dehydrogenase/reductase 2)
- EFNB2 (ephrin B2)
- NLGN4X (neuroligin 4 X-linked)
- PODXL (podocalyxin like)
- PLS1 (plastin 1)
- FABP1 (fatty acid binding protein 1)
- HPGD (15-hydroxyprostaglandin dehydrogenase)
- CALML4 (calmodulin like 4)
- ACKR3 (atypical chemokine receptor 3)
- FABP7 (fatty acid binding protein 7)
- HAMP (hepcidin antimicrobial peptide)
- FOLR1 (folate receptor alpha)
- CDC42 (cell division cycle 42)
- IGF2BP3 (insulin like growth factor 2 mRNA binding protein 3)
- GBP1 (guanylate binding protein 1)
- LIMCH1 (LIM and calponin homology domains 1)
- F2RL1 (F2R like trypsin receptor 1)
- GALC (galactosylceramidase)
- FCGBP (Fc gamma binding protein)
- S100A4 (S100 calcium binding protein A4)
- RHOF (ras homolog family member F, filopodia associated)
- RASSF2 (Ras association domain family member 2)
- OXSR1 (oxidative stress responsive kinase 1)
- UCP2 (uncoupling protein 2)
- AK4 (adenylate kinase 4)
- LBH (LBH regulator of Wnt signaling pathway)
- FLNA (filamin A)
- COL1A1 (collagen type I alpha 1 chain)
- VNN1 (vanin 1)
- CCN1 (cellular communication network factor 1)
- RGS2 (regulator of G protein signaling 2)
- RCAN1 (regulator of calcineurin 1)
- CD200 (CD200 molecule)
- ACTG2 (actin gamma 2, smooth muscle)
- ST3GAL5 (ST3 beta-galactoside alpha-2,3-sialyltransferase 5)
- YWHAH (tyrosine 3-monooxygenase/tryptophan 5-monooxygenase activation protein eta)
- ADGRE5 (adhesion G protein-coupled receptor E5)
- ARHGEF18 (Rho/Rac guanine nucleotide exchange factor 18)
- AMIGO2 (adhesion molecule with Ig like domain 2)
- CXCL8 (C-X-C motif chemokine ligand 8)
- CAV2 (caveolin 2)
- ABCG2 (ATP binding cassette subfamily G member 2 (JR blood group))
- MGST3 (microsomal glutathione S-transferase 3)
- FGFR2 (fibroblast growth factor receptor 2)
- SPINK1 (serine peptidase inhibitor Kazal type 1)
- PTN (pleiotrophin)
- SNX11 (sorting nexin 11)
- REG1A (regenerating family member 1 alpha)
- CDKN1A (cyclin dependent kinase inhibitor 1A)
- VDAC1 (voltage dependent anion channel 1)
- AKR1B10 (aldo-keto reductase family 1 member B10)

Down-regulated or lower (37):
ADI1 ATF5 AZGP1 BEX3 CA12 CD36 CFB CHST2 CRYM CYP1B1 DKK1 EFHD1 EXOSC4 FCER1A FXYD3 GUCY1A1 HBD KRCC1 KRT5 LPL LTF MSMB PBX3 PENK PRKAR2B
PXDN S100A12 S100A8 S100A9 SERPINA3 SLC5A6 SPRY1 THBS1 TMT1A TRIM22 TSPYL5 VCAN

Gene set: LJP008 A375 24H-entinostat-0.12
